# CRCGN015_MCF10A_48H:H09

Organism: Homo sapiens
Source: Harmonizome dataset Carcinogenome Chemical Perturbation Carcinogenicity Signatures
Set type: small molecule perturbation
Association: gene-small molecule perturbation associations by differential expression of gene following small molecule perturbation
Measurement: gene expression by L1000 assay

4-aminostilbene 11.15 um perturbation at 48 h in MCF10A (Carcinogenome)

Increased expression (5):
- LAGE3 (L antigen family member 3)
- KIF5C (kinesin family member 5C)
- DDX42 (DEAD-box helicase 42)
- RNMT (RNA guanine-7 methyltransferase)
- TMEM14A (transmembrane protein 14A)

Decreased expression (7):
- VIM (vimentin)
- GNAS (GNAS complex locus)
- PSMD10 (proteasome 26S subunit, non-ATPase 10)
- TM9SF3 (transmembrane 9 superfamily member 3)
- KRT14 (keratin 14)
- RPN2 (ribophorin II)
- CANT1 (calcium activated nucleotidase 1)
